Set: Markers Of Medial Parabrachial Nucleus In Pontine Tegmentum PMID22996553
Species: Homo sapiens
Database: Enrichr library HDSigDB Human 2021
Study: PMID:22996553
Set type: gene signatures collected for Huntington's disease research
Resource: https://www.hdinhd.org/

Genes (41):
ADCYAP1, BAIAP3, BCL11A, BNC2, CALB1, CALB2, CBLN1, CCK, COCH, COX6B2, CTXN3, CYP26A1, FNDC9, GLRA3, HS3ST4, HTR2C, KLHL1, LDB2, MORN3, MUC3A, MUC3B, MUCL3, MYH7, NOS1, NPFFR2,
NPNT, NRGN, PCSK1, PLXNC1, PTGER3, PTX3, RPRM, RPRML, SCN3B, SLC17A6, SLC17A8, SLC8A2, ST8SIA3, SYNPR, TFAP2B, VWC2L
